GSE123401_2_v_0_palbociclib_mouse
Mus musculus (genes given as human orthologs), Harmonizome dataset RummaGEO Drug Perturbation Signatures

vavcre jak2+/+ cdk6+/+ replicate bone marrow lsk cells untreated vs vavcre jak2v617f cdk6+/+ palbociclib treated replicate bone marrow lsk cells (RummaGEO, )

Study: GSE123401
Link: https://rummageo.com/term-search?q=GSE123401
Set type: drug perturbation
Association: gene-drug perturbation associations by differential expression of gene following drug perturbation
Measurement: gene expression by RNA-seq

Increased expression (3):
RAB44, SEMA6B, TTC9

Decreased expression (5):
EXOSC6, IGLL1, PPP1R16B, RAG1, VPREB1
